Organism: Homo sapiens
Source: Harmonizome dataset NIBR DRUG-seq U2OS MoA Box Gene Expression Profiles
Set type: drug perturbation
Association: gene-drug perturbation associations by differential expression of gene following drug perturbation
Measurement: gene expression by RNA-seq

Increased expression (2):
- RPP21 (ribonuclease P subunit p21)
- RHOG (ras homolog family member G)

Decreased expression (2):
LRRC37B PRIM2

Gene list: AE-00-WU78_0.01uM
Dose=0.01uM, 1H-Benzimidazol-2-amine, 6-chloro-, 5-HT3 receptor ligand targeting HTR3B, HTR3C, HTR3D, HTR3E (Novartis, 21527)
Link: https://pubchem.ncbi.nlm.nih.gov/compound/21527
